# Megestrol_SNU-423

Organism: Homo sapiens
Source: Harmonizome dataset Tahoe Therapeutics Tahoe 100M Perturbation Atlas
Set type: drug perturbation
Association: gene-drug perturbation associations by differential expression of gene following drug perturbation
Measurement: gene expression by RNA-seq

Megestrol perturbation in SNU-423 cell line (Tahoe Therapeutics)

Increased expression (100):
- FN1 (fibronectin 1)
- SOD2 (superoxide dismutase 2)
- HSP90AB1 (heat shock protein 90 alpha family class B member 1)
- DCBLD2 (discoidin, CUB and LCCL domain containing 2)
- MYH9 (myosin heavy chain 9)
- FNDC3B (fibronectin type III domain containing 3B)
- SPARC (secreted protein acidic and cysteine rich)
- NAV2 (neuron navigator 2)
- VCAN (versican)
- SPAG9 (sperm associated antigen 9)
- TRIO (trio Rho guanine nucleotide exchange factor)
- HDAC9 (histone deacetylase 9)
- PABPC1 (poly(A) binding protein cytoplasmic 1)
- ITGB1 (integrin subunit beta 1)
- EEF2 (eukaryotic translation elongation factor 2)
- DST (dystonin)
- LAMP2 (lysosome associated membrane protein 2)
- EDIL3 (EGF like and discoidin domains 3)
- ABCA1 (ATP binding cassette subfamily A member 1)
- JMJD1C (jumonji domain containing 1C)
- ZNF292 (zinc finger protein 292)
- IFIT2 (interferon induced protein with tetratricopeptide repeats 2)
- SERPINE1 (serpin family E member 1)
- TPM4 (tropomyosin 4)
- CENPF (centromere protein F)
- TSC22D2 (TSC22 domain family member 2)
- OPTN (optineurin)
- SPTBN1 (spectrin beta, non-erythrocytic 1)
- UBE2H (ubiquitin conjugating enzyme E2 H)
- RTN4 (reticulon 4)
- APLP2 (amyloid beta precursor like protein 2)
- ANXA2 (annexin A2)
- UGCG (UDP-glucose ceramide glucosyltransferase)
- ABL2 (ABL proto-oncogene 2, non-receptor tyrosine kinase)
- TOP2A (DNA topoisomerase II alpha)
- CCNL1 (cyclin L1)
- MXI1 (MAX interactor 1, dimerization protein)
- PRKDC (protein kinase, DNA-activated, catalytic subunit)
- TXNRD1 (thioredoxin reductase 1)
- RB1CC1 (RB1 inducible coiled-coil 1)
- STAT1 (signal transducer and activator of transcription 1)
- HSPD1 (heat shock protein family D (Hsp60) member 1)
- ANLN (anillin, actin binding protein)
- CKAP5 (cytoskeleton associated protein 5)
- OGA (O-GlcNAcase)
- HIVEP2 (HIVEP zinc finger 2)
- FBXO32 (F-box protein 32)
- SQSTM1 (sequestosome 1)
- PCBP2 (poly(rC) binding protein 2)
- UBA6 (ubiquitin like modifier activating enzyme 6)
- HUWE1 (HECT, UBA and WWE domain containing E3 ubiquitin protein ligase 1)
- USP9X (ubiquitin specific peptidase 9 X-linked)
- BICC1 (BicC family RNA binding protein 1)
- LDHA (lactate dehydrogenase A)
- PHIP (PHIP subunit of CUL4-Ring ligase complex)
- WTAP (WT1 associated protein)
- PARP14 (poly(ADP-ribose) polymerase family member 14)
- SFTPA2 (surfactant protein A2)
- HELZ (helicase with zinc finger)
- POTEF (POTE ankyrin domain family member F)
- QKI (QKI, KH domain containing RNA binding)
- MATR3 (matrin 3)
- STAG2 (STAG2 cohesin complex component)
- CADM1 (cell adhesion molecule 1)
- NPM1 (nucleophosmin 1)
- SCD (stearoyl-CoA desaturase)
- UTRN (utrophin)
- ELL2 (elongation factor for RNA polymerase II 2)
- MKI67 (marker of proliferation Ki-67)
- FLNA (filamin A)
- CALD1 (caldesmon 1)
- NUCKS1 (nuclear casein kinase and cyclin dependent kinase substrate 1)
- FNIP1 (folliculin interacting protein 1)
- IFIT3 (interferon induced protein with tetratricopeptide repeats 3)
- TNIP1 (TNFAIP3 interacting protein 1)
- ANKRD1 (ankyrin repeat domain 1)
- YWHAZ (tyrosine 3-monooxygenase/tryptophan 5-monooxygenase activation protein zeta)
- SNX9 (sorting nexin 9)
- PDIA3 (protein disulfide isomerase family A member 3)
- ICAM1 (intercellular adhesion molecule 1)
- TGFBI (transforming growth factor beta induced)
- ARRDC3 (arrestin domain containing 3)
- MYOF (myoferlin)
- P4HA1 (prolyl 4-hydroxylase subunit alpha 1)
- IL6ST (interleukin 6 cytokine family signal transducer)
- YBX1 (Y-box binding protein 1)
- MX1 (MX dynamin like GTPase 1)
- HLA-E (major histocompatibility complex, class I, E)
- MSN (moesin)
- ENO1 (enolase 1)
- KTN1 (kinectin 1)
- EIF4G2 (eukaryotic translation initiation factor 4 gamma 2)
- DUSP10 (dual specificity phosphatase 10)
- HSP90AA1 (heat shock protein 90 alpha family class A member 1)
- EPS8 (EGFR pathway substrate 8, signaling adaptor)
- PLIN2 (perilipin 2)
- ADAM9 (ADAM metallopeptidase domain 9)
- AFF4 (ALF transcription elongation factor 4)
- TBL1XR1 (TBL1X/Y related 1)
- NUP153 (nucleoporin 153)

Decreased expression (100):
MT2A, GLIS3, TMSB10, AKAP12, VIM, TPT1, GAPDH, HLA-B, PAPPA, AGAP1, KCNMA1, IQCJ-SCHIP1, NDRG1, HMGA2, RPS3, BASP1, RPL37A, RPLP2, TANC2, SDK1, FRMPD4, RPL26, RPL36, SAMD3, COL5A1,
RPS21, STC1, MT1X, FAM20C, RPL9, PITPNC1, RPS12, PDE10A, RPL32, INTS6, IFI6, RPS23, MAGI2, GRIN2A, RPL31, ERGIC1, EGFR, RPS24, RPS19, RPS6, ZSWIM6, S100A9, FRMD4A, EHBP1, NRN1,
RPS27A, RPL36A, NCKAP5, RPL23, AHNAK, HLA-A, TMEM132D, RPS13, ENO2, RPLP1, ZMYND8, CDH13, RPL38, RPL12, RPL34, RPL11, DIAPH2, LOX, THBS2, RAI14, RBFOX1, AFF3, BACE2, EIF1, ASTN2,
LRRFIP1, NHS, KRT19, SUPT3H, C3, ARFGAP3, RPL35A, RABGEF1, RPS17, TMEM158, RBBP6, GNB1, SMYD3, STK17A, TMSB4X, ZFP36L1, PRKG1, DOCK5, DENND2A, RPS10, RPL37, ARL4C, RPL28, HSPA5, RPL5
